# Naca KO mouse GSE5841 sample 986

Organism: Mus musculus
Source: Enrichr library Gene Perturbations from GEO
Set type: genes differentially expressed after knockdown, knockout, mutation or overexpression of the named gene
Resource: http://www.ncbi.nlm.nih.gov/geo/

Up-regulated or higher (181):
Acta2 Actg1 Ahsp Aldh1a1 Apeh Apex1 Atic Atp5f1c Atp5mc3 Atp5me Bex1 Bex3 Bhlhb9 Bloc1s2 Bnip3 C1qbp Cacybp Cbx3 Ccnd2 Cct3 Cks1b Cks2 Clns1a Cnbp Cnih1
Csnk2b Cyrib Ddx39a Dek Dpy30 Eef1a1 Eif2s3x Eif3g Eloc Emc2 Eno1b Erdr1x Erh Gcsh Glrx5 Gm10269 Gm10335 Gm10709 Gm12191 Gm16374 Gm3150 GM6453 Gm6788 Gm8225 Gtf2a2
H2ac23 H3f5 Hax1 Hba-a2 Hbb-bh1 Hbb-y Hint1 Hmga1b Hspa5 Hspd1 Ifitm2 Krt8 Ldha LOC100503055 LOC100503721 LOC100504949 LOC630855 Mak16 Morf4l1 Morf4l1-ps1 Morf4l2 Mrps16 Mrto4 Mt2 Mtm1
Myl2 Nanp Nme1 Nme2 Nono Nop10 Sf1 Nudcd2 Nutf2 Odc1 Ormdl1 Pcbp2 Pclaf Pcna Pdcd5 Pfn1 Pgam1 Phb2 Pls3 Polr2b Ppa1 Ppia Ppp2r1a Prps1 Psmb7
Psmd14 Ptges3 Ptma Pwwp3b Rack1 Ran Ranbp1 Rbbp7 Rnaseh2b Rpl14 Rpl15 Rpl17-ps10 Rpl19 Rpl23 Rpl23a Rpl26 Rpl28 Rpl3 Rpl31-ps12 Rpl31-ps17 Rpl34 Rpl35 Rpl35a Rpl36al Rpl38
Rpl6 Rpl8 Rps12 Rps16-ps2 Rps17 Rps18-ps6 Rps23 Rps26 Rps27 Rps27a Rps27l Rps28 Rps3a1 Rps6-ps2 Rps6-ps4 Rrm2 Serp1 Sf3a2 Slc25a5 Slc2a1 Slc7a5 Smim26 Snord47 Snrnp27 Acat2
Srm Syt11 Tbrg1 Tceal9 Tesc Tex10 Timm23 Tipin Tjp1 Tma7 Tprg1l Tpt1 Trappc3 Trim28 Tuba1b Tubb5 Txn1 Ubb-ps Ube2c Ube2s Uba52 Uhrf1 Uqcrb Vbp1 Vdac2
Vdac3 Washc5 Wdr1 Xist Zfp383 Zranb2

Down-regulated or lower (419):
Elob Sh3bgr Tmem181b-ps Ndufa7 Lamp1 Tmem50a Uqcrfs1 Ctsl Rarb Chsy1 H3f3a Ttn Hcfc1r1 Rheb Atp5pb Elovl5 Idh3g Myom1 Cox14 Tpx2 Gpx8 Laptm4a Pkp4 Inppl1 Cox7a1
Gpx1 Defa15 Dstn Arrdc3 Palld Gars1 Atp5f1e Rbm20 Cetn2 Higd2a 3000002C10Rik Vcp Slc25a4 Sptan1 Pdzd11 Hnrnpa2b1 Oaz1-ps Ssna1 Rpl17 B2m Tspan3 Cfl1 Trappc6b Ociad1 Idh1
Actb Nap1l4 Hspb7 Tecr Hnrnpa1 Pdlim3 Rhoa Ndufa5 Perp Gnai2 Pde3b Gpi1 Paip2 AI503316 Kif26b Fbn2 Sptssa Akr1a1 Tmx2 Ndufa1 Ap2s1 Atp1b1 Prkar1a Hbb-b1 Sdhd
Csrp3 Unc45b Rasl11b LOC100504837 Eif4a1 Dap Mmd Smpx Rhoq Btg1 Ppp1cb Vim Eif5a Nrep Anxa5 Acadm Ndufb11 Etfa Acot13 Acta1 Ndufb4c Adamts1 Slc47a1 Atp5f1b Maged2
Atp5mj Eef1a2 Rpl39 Cpe Mdk Ciao2b Chchd2 Srp54a Fstl1 Hey2 Fth1 Pygb H2az2 AU016916 Atp2a2 Tmsb10 Tnni3 Myh7 Ivns1abp Rps15 Vkorc1 Canx Cd81 Bgn Gapdh
Ftl2-ps Mtch1 Rps12-ps24 Cs Pdcd4 Rpl21 Rrad Rps29 Mfap2 Gm5805 Ppic Atp5f1d Ppp1r3c Myl6 Hsbp1 Serpine2 Hmgn5 Arf4 Snrpg Retreg2 Ndufv3 Snrpd2 C78339 P4hb Erg28
Tgfbi Atp5mf Fat1 Cox5a Gabarap Myadm Ddx17 Paics Ndfip1 Myoz2 Psmb6 Ndufv2 Snx24 Isca1 Rpl41 Mb Myrf Tab2 Psme1 Fam78a AW549877 Hnrnpk Smad4 Ldhb Ccn2
Cited1 Rps19 Tnnt2 Rab2a Golm1 Emilin2 Fabp5 Ap2m1 Irs1 Id2 Ndrg4 Nedd4 Fsd2 Polr2k Gm2710 Hmgb3 Tmem176b Sparc Arl6ip5 Ehf Rnaset2b Dnajc7 Sfr1 Rps24 Ankrd50
Cox8a Scd2 Atp1b3 Micu2 Mfge8 Myl4 Akap11 Pmpcb Isyna1 Sdhc Grn Nppb Gm17066 Spc25 Cxcl12 Rps3 Rnf34 Id3 Pcyox1 Eif4a2 Rad21 Rnf187 Lclat1 Cdc123 Myl3
6720475J19Rik Atp5pd Ndufa8 Fxyd1 Aco2 Mmp2 Hadhb Hba-x Hadha Dynlt1a Abhd4 Hemgn Pebp1 Capns1 Sspn Sh3bgrl Igf2r Hmgn3 Gm12481 Atp5mc1 Ramp2 Ndufb9 Malat1 Rps25 Uqcrc1
Atp5po Fndc3b Fhl2 Col1a2 Ctsd Lum Pxdn Fh1 Rplp2 Rpl11 Smyd2 Fabp3 Ndufv1 Aldoa Rps14 Plaat3 Ndufs1 Hmgb1 Nppa Cnn2 Tnnc1 Kdelr1 Eef2 Serpinh1 Itm2b
Tmsb4x Cnn1 Chchd10 Serinc1 Ndufs3 Osbpl8 Sqstm1 Pdia3 Cox4i1 Map1lc3a Plxnd1 Coa3 Hsp90b1 Rps15a Atp5f1a Klhl13 Sar1b Nptn Sucla2 Rxylt1 Dpysl3 Ctnna1 Rpl36a Lyplal1 Slc25a11
Acat1 Actn2 Ppbp Uqcrc2 Adam4 Ndufc1 Idh2 Tspan13 Cst3 Fn1 Gm10221 Cdh2 Tpm1 Gm12669 Casq1 Suclg2 Alpk2 Myh10 Srl Ndufa10 Atp6v1f Anapc5 Pln Postn Cox6a2
Sfrp1 Cryab Klhl9 Slc45a3 Sorbs2 Col5a2 Snx3 Tead1 Itm2c Tns3 U2af2 Zdhhc12 Gja1 Gm11847 Rps9 Bsg Rpl10 Sem1 Sdhb Cltc Saraf Atp5mk Clu Gm5526 Igfbp5
Myh6 Picalm Tmed9 Gask1b Copb2 Rplp0 Synpo2l Oaz1 B4galt1 Pam Ftl1 Actn4 Lsm14b Oat Mest Rbm45 Srsf5 Fkbp3 Ppib Stard7 Timm17a Mybpc3 Ilk Hmgn2-ps1 Selenop
Mrpl39 Park7 Tcp1 Gpc3 Mcam Dennd5a Tmbim6 Ndufa13 Itm2a Pet100 Oxct1 Ndufa9 Col3a1 Uqcr11 Uqcrh Lgals1 Suclg1 Naa38 Sulf2 Bambi Pgam2 Fen1 Commd1 Cox6a1 Tnni1
Hmgb1l E430024C06RIK Cox7a2l Ppp2ca Myl9 Ptn Ankrd1 Atp5pf Ndufs2 Nexn Tgm2 Ccdc90b Ywhae Cdh11 Gm4076 Rbp1 GM19558 Nedd8 Rps27rt

Study: GSE5841
